# CRCGN012_HEPG2_24H:L23

Organism: Homo sapiens
Source: Harmonizome dataset Carcinogenome Chemical Perturbation Carcinogenicity Signatures
Set type: small molecule perturbation
Association: gene-small molecule perturbation associations by differential expression of gene following small molecule perturbation
Measurement: gene expression by L1000 assay

urea 2.62 um perturbation at 24 h in HEPG2 (Carcinogenome)

Increased expression (24):
TAC4 BZW2 IKBKE NOTCH1 CARMIL1 ADGRE5 P4HTM MAPKAPK5 CHN1 EPHA3 GATA3 VAV3 GNAI1 LCN2 NUDT9 TIAM1 IKZF1 FPGS BAX RB1 PRKCH KDM5A FZD7 GPATCH8

Decreased expression (25):
- C2CD5 (C2 calcium dependent domain containing 5)
- CCNB2 (cyclin B2)
- RPS5 (ribosomal protein S5)
- LDHD (lactate dehydrogenase D)
- CDC20 (cell division cycle 20)
- KDM3A (lysine demethylase 3A)
- MAP7 (microtubule associated protein 7)
- ITGB1BP1 (integrin subunit beta 1 binding protein 1)
- DNAJA3 (DnaJ heat shock protein family (Hsp40) member A3)
- PCNA (proliferating cell nuclear antigen)
- BLCAP (BLCAP apoptosis inducing factor)
- NGRN (neugrin, neurite outgrowth associated)
- YME1L1 (YME1 like 1 ATPase)
- HERPUD1 (homocysteine inducible ER protein with ubiquitin like domain 1)
- MRPS2 (mitochondrial ribosomal protein S2)
- OXA1L (OXA1L mitochondrial inner membrane insertase)
- IARS2 (isoleucyl-tRNA synthetase 2, mitochondrial)
- TARBP1 (tRNA guanosine 2 -O-methyltransferase TARBP1)
- PPP2R5A (protein phosphatase 2 regulatory subunit B'alpha)
- TWF2 (twinfilin actin binding protein 2)
- ETNK1 (ethanolamine kinase 1)
- FGFR4 (fibroblast growth factor receptor 4)
- RGS2 (regulator of G protein signaling 2)
- ZNF248 (zinc finger protein 248)
- HLA-DMA (major histocompatibility complex, class II, DM alpha)
